# IER5L

Organism: Homo sapiens
Source: CM4AI KOLF21J CRISPRi Gene Perturbation Atlas, Harmonizome

Up-regulated genes (209):
MMP10 TGM4 TCP11 TEX35 ANKRD62 PNMA5 NOTUM LRTM2 RPRD1B OR51B2 SPIN3 NUBP2 NR2C2AP DNASE2B ACER1 ATP5MGL SLC51B FGB CALM1 LOC124903372 VPREB3 PRR18 OR1B1 POU4F1 FAM90A26
GRM2 DNAH12 SERPINB3 GALNT18 TMEM100 SPDYE6 ALPG TMPRSS11F AWAT2 CD1D SLC2A7 SYNGR4 SLITRK1 TRIM31 POTEC MYH6 BBS2 GSTM5 KRT15 EPCIP CCR6 ARSG DOK7 ACTL7A DSG1
CHAC2 HRCT1 LY96 PTGDR MED28 CRTAM GPA33 NR2E1 BPIFB1 H2BW2 RETNLB LRRC74A NPPA ELOVL4 PITHD1 CLIC3 CTAGE4 TSPAN8 TNFRSF13B ZGRF1 OR2AJ1 IFNE TMOD4 PPP1R14C CDK10
NUDT6 LHX4 TRIM63 ABCA4 FERRY3 UBAP1 RBM4B PMM1 TEX11 FAR1 CREBZF ADGRF4 NGB PPP1R14B SLC22A10 IL12A USH1G IFIT1B CACNG3 CYLD NFYC C7 BTN1A1 RDH8 CARD9
SYT5 SLC40A1 TMEM31 TIGIT DSTYK LOC124901449 LOC124906892 WNT16 NPIPB8 PGCKA1 TEP1 STRIT1 EIF3H PCDHGB2 SMPX ZKSCAN2 TMEM40 SYCP2 MYF6 C16orf82 P2RY11 NPIPB7 PMCH SPOCK2 CTAGE15
DYNLRB2 TMEM271 PLEKHH3 TRA2B AQP3 RBM22 GLYATL1B C9orf43 GPR61 CEBPE MEPE SSTR1 PIEZO1 CSTA EVC2 SLC6A13 PLK5 ADAMTSL5 CLPS TBX5 NLRP4 ALLC CDKN2B TRPM8 PDIA2
ENDOU H1-3 GARIN1A GREP1 GPR132 NOP53 ANAPC15 OR2A2 HTD2 TMPPE CLEC2A LPA TMEM89 FNBP4 TNFAIP1 FOXG1 VTCN1 KLK12 PLA2G4B RIPK3 PCDHGB4 HAVCR1 BRDT RSPH10B2 PPM1E
IL6 SRARP LRRC46 CXorf65 ANKRD55 FAM81B PERM1 EDAR PLET1 CHRNA10 TCFL5 MDGA1 RAB3IP RNASE2 CCL27 HES7 SLC4A9 LDHD IPO5 RBP4 MAGEA11 FABP1 SLC34A2 RNFT1 GOLGA6B
IZUMO3 PPP1R27 LY6L PEX5 DTHD1 TF ZNF688 SLC28A2 P2RX3
